CRLF1
Homo sapiens, Harmonizome dataset CM4AI KOLF21J CRISPRi Gene Perturbation Atlas

cytokine receptor-like factor 1. This gene encodes a member of the cytokine type I receptor family. The protein forms a secreted complex with cardiotrophin-like cytokine factor 1 and acts on cells expressing ciliary neurotrophic factor receptors. The complex can promote survival of neuronal cells. Mutations in this gene result in Crisponi syndrome and cold-induced sweating syndrome. [provided by RefSeq, Oct 2009] (NCBI Entrez Gene Database, 9244)

Set type: gene perturbation
Association: gene-gene perturbation associations by differential expression of gene A following perturbation of gene B
Measurement: gene expression by RNA-seq

Increased expression (256):
P2RY8, FGL1, PCDHB4, TNNI2, MAP7D2, PGBDF, CASP4, NOD2, RASSF10, AZGP1, CYP4A11, GJA10, NANOS3, SLC16A11, PDILT, SRL, GJA9, IL4I1, NYAP2, CLEC12A, DNAJC5G, SLC6A7, CDH5, SCGN, OR52A5,
KCNJ9, PAX7, SULT1A2, GNAT1, MS4A14, MS4A18, PPIAL4G, GLIS1, FABP12, TMEM82, GMNC, TREML1, HLA-DRB1, ASGR2, SFTPD, POSTN, SCNN1G, ASPA, TAS2R1, PBOV1, MYCT1, MYOM2, MYOM3, FBLN7, RFPL2,
SUSD2, FGFR3, C2orf78, CIROZ, DERPC, STING1, ROPN1B, BNC1, SRGN, SLC2A2, RSPH4A, APOBEC3H, SAG, TMEM196, XKR3, RAB6D, CRYZL2P-SEC16B, EPCIP, PNMA6F, CPNE8-AS1, NHERF4, ZNF593OS, H3C13, PEDS1, CPHXL,
MPIG6B, CCN5, SMIM38, SPATA25, REP15, TAF1L, TMPRSS6, CBLN2, CYP2F1, AMBP, TNFRSF19, ZBTB16, TUBA3D, TUBA3E, PCDHB10, RHOXF2, SCRG1, ZNF575, MIP, SLC22A8, SYT15, POU2F3, ASIC4, PNPLA1, BLNK,
BARX1, BARX2, GSC, C1QTNF9, LYLDT1, SLC22A14, DDX4, CLC, CEBPA, CST7, MAMDC4, KLHL6, CXCR2, DNAJC12, PRM1, GOLGA6A, ADAM7, HMGCS2, GAGE10, ARHGAP20, C5AR2, TMIGD2, AGR2, ZMYND10, SERPIND1,
FBXO39, NPIPB15, PCDHGB4, PCDHGB5, EBF2, ABCG8, HAVCR1, FAM177B, NT5C1A, DAW1, TSPAN19, LAMB4, SMPD3, BHLHA15, LY6G6C, DMRTB1, GSDMA, SAGE1, NLRP14, ARL13B, ITGB7, GABRR2, CCDC27, FAM209B, SHISA8,
DSC1, CYP26B1, CNGB3, P2RX3, P2RX1, FBXO40, OCM, ART4, VTCN1, TGM3, PRR29, PRCD, RARRES1, OXER1, TMEM176B, TLDC2, CHRDL2, PRSS22, IRX5, FXYD3, BPIFC, ITIH2, SPACA5, ICAM4, OIT3,
KCNH4, TNFSF9, TMEM45B, LRRC38, TMPRSS12, OR5A1, H3C11, ATG4A, PLCB1, ATPSCKMT, MAGI3, PHOSPHO2-KLHL23, MYOM1, NUCB2, MPDZ, EFHC2, APPBP2, ZNF254, PTCH1, PHYHIPL, SNAP91, SCARF1, TNFSF15, MDGA2, FBXW10,
PARP4, SAMTOR, PYM1, GGH, ANKRD42, REX1BD, MAPK8IP3, ABCA1, STK24, IQSEC1, RGS10, EGR2, ZSCAN23, KLHL3, KGD4, LEMD2, SRP9, ANGPT2, MED10, SPOCK3, IDH3G, AMN1, ZFYVE28, LRSAM1, DHX32,
PRKCH, NRP2, TIMM21, GTPBP1, SLC12A7, DYSF, TSEN2, HDAC4, DCAF12, PUM3, DCAKD, TAOK3, AGAP4, ELAVL1, CCDC85A, DMAC2, GK, CIPC, SURF4, NPIPB13, CDH11, TBC1D22A, TENM3, NUDT15, KRABD4,
DDA1, APBB2, PRDM5, MFSD2A, ZNF532, KLHL2

Decreased expression (133):
NLRP2, CR1, ECE2, HCST, CCDC152, EIF5, BMP8B, CRTAC1, CCDC142, HGD, MEP1B, ACTR3, SP6, TNFSF4, MEIOB, SNX16, KRTAP13-4, TGM6, EBI3, GPR153, ZNF804A, LCP2, KCNJ10, ACKR3, RNFT1,
FPR1, NHLH1, DUSP8, LINGO3, SLC7A14, ERVV-2, CARMIL2, GBA1, ACSS1, RNF227, ADRA2A, RAMACL, KDR, KRTAP5-11, CTSF, PLCB3, ZCCHC12, CNTN5, CYP3A7, SUPT4H1, MSR1, VWF, CLVS1, PDPR, HCN2,
ANKRD16, C3orf38, TOMM6, HRAS, MICALL2, ASMTL, CD82, RSPH14, PYDC1, SIRT4, POM121L2, PSMB2, PRMT1, SRSF3, CITED4, RNF126, CCNJL, NKAIN2, OCIAD1, RNASEK, RPP40, FIRRM, USP27X, WFIKKN1, NOMO2,
AUTS2, RIN3, KIAA0513, OTX2, MRPS18C, SSBP4, TMEM256, FARP1, MTX1, ABHD12, OTUD7B, CCDC169, ITGB1BP2, FHL1, NRCAM, BBS12, TXNDC9, SNRPC, UBP1, CDC20, NTM, DDIAS, HSP90AA1, B4GAT1, RAD51AP1,
TRAPPC6B, IGFBP6, TUBA1B, KRCC1, INMT, BNIPL, THBS3, ASH1L, RTN4R, TMEM278, PRR15, HAT1, THAP3, SPCS1, STRN4, POMP, ZDHHC6, CHTF18, GMDS, UCHL1, ERLIN2, P3H2, NOP53, SEC61G, TMEM154,
STAMBP, KLF7, TEPSIN, CDK10, PHF5A, UEVLD, NDN, RALGAPA2
